Cabozantinib (S-malate)_NCI-H1792
Homo sapiens, Harmonizome dataset Tahoe Therapeutics Tahoe 100M Perturbation Atlas

Cabozantinib (S-malate) perturbation in NCI-H1792 cell line (Tahoe Therapeutics)

Set type: drug perturbation
Association: gene-drug perturbation associations by differential expression of gene following drug perturbation
Measurement: gene expression by RNA-seq

Increased expression (100):
NAMPT, SMAD3, SERPINE1, PCBP2, RBM39, GOLGA4, FAM13A, OGA, KDM2A, BASP1, HIF1A, GPRC5A, RICTOR, HNRNPA1, HSP90B1, ELL2, TRIO, DSCAM, CTNND1, FNDC3B, PARP8, UBA6, DPYSL3, ATP13A3, ZNF292,
YBX3, KMT2C, PRRC2C, SBF2, USP3, HELZ, MYH9, RNF145, UBR5, EIF1, OS9, KYNU, RUNX1, HSP90AB1, AKAP9, SETD5, GALNT2, FOXO3, RB1CC1, COPA, FHIP1A, SPAG9, XPO1, PABPC1, UBR4,
ANKRD28, MAP3K2, PPP2R2A, PIK3C2A, SLTM, TBC1D5, SRP54, CD109, KDM3A, FLNB, HSPD1, ZNF638, AOPEP, RNF24, SPRED2, P4HB, PTPN14, SIK3, SAMD4A, TPR, PDK3, WAC, MIS18BP1, SEC23A, TGM2,
CABIN1, SYAP1, STRN3, FBXL13, APP, PTBP2, RBM25, ADM, ELP2, TTLL10, CDH2, PTPRM, MARCHF6, SRRM2, NBAS, COG5, YEATS2, NAV2, YTHDC1, RAB8B, TNIP1, KIF5B, PFKFB3, PELI1, ANKRD11

Decreased expression (100):
- FN1 (fibronectin 1)
- VIM (vimentin)
- ITPR1 (inositol 1,4,5-trisphosphate receptor type 1)
- LOX (lysyl oxidase)
- CDH13 (cadherin 13)
- CAMK1D (calcium/calmodulin dependent protein kinase ID)
- HMGA2 (high mobility group AT-hook 2)
- CXCL8 (C-X-C motif chemokine ligand 8)
- SDK1 (sidekick cell adhesion molecule 1)
- TFPI2 (tissue factor pathway inhibitor 2)
- TMSB10 (thymosin beta 10)
- STC1 (stanniocalcin 1)
- TIMP1 (TIMP metallopeptidase inhibitor 1)
- GAPDH (glyceraldehyde-3-phosphate dehydrogenase)
- MTSS1 (MTSS I-BAR domain containing 1)
- PSD3 (pleckstrin and Sec7 domain containing 3)
- ITGA2 (integrin subunit alpha 2)
- AGAP1 (ArfGAP with GTPase domain, ankyrin repeat and PH domain 1)
- NRG1 (neuregulin 1)
- SCD (stearoyl-CoA desaturase)
- MAGI2 (membrane associated guanylate kinase, WW and PDZ domain containing 2)
- PDE4D (phosphodiesterase 4D)
- MSRB3 (methionine sulfoxide reductase B3)
- GLCCI1 (glucocorticoid induced 1)
- APBB2 (amyloid beta precursor protein binding family B member 2)
- MAML3 (mastermind like transcriptional coactivator 3)
- SERPINE2 (serpin family E member 2)
- SAMD9 (sterile alpha motif domain containing 9)
- FAM20C (FAM20C golgi associated secretory pathway kinase)
- EXT1 (exostosin glycosyltransferase 1)
- ENO1 (enolase 1)
- HSPA5 (heat shock protein family A (Hsp70) member 5)
- PITPNC1 (phosphatidylinositol transfer protein cytoplasmic 1)
- DPYD (dihydropyrimidine dehydrogenase)
- AADAC (arylacetamide deacetylase)
- ANTXR2 (ANTXR cell adhesion molecule 2)
- RAI14 (retinoic acid induced 14)
- CLMP (CXADR like cell adhesion molecule)
- RABGEF1 (RAB guanine nucleotide exchange factor 1)
- IFI6 (interferon alpha inducible protein 6)
- TIMP3 (TIMP metallopeptidase inhibitor 3)
- ASPH (aspartate beta-hydroxylase)
- SEMA3A (semaphorin 3A)
- INTS6 (integrator complex subunit 6)
- ABTB2 (ankyrin repeat and BTB domain containing 2)
- ITGB3 (integrin subunit beta 3)
- MEF2A (myocyte enhancer factor 2A)
- ZNF804A (zinc finger protein 804A)
- TPT1 (tumor protein, translationally-controlled 1)
- DST (dystonin)
- CDK14 (cyclin dependent kinase 14)
- GNB1 (G protein subunit beta 1)
- OXR1 (oxidation resistance 1)
- AKAP12 (A-kinase anchoring protein 12)
- CUX1 (cut like homeobox 1)
- FBN1 (fibrillin 1)
- NDRG1 (N-myc downstream regulated 1)
- NAV1 (neuron navigator 1)
- S100A6 (S100 calcium binding protein A6)
- CDCP1 (CUB domain containing protein 1)
- ARHGAP5 (Rho GTPase activating protein 5)
- SP100 (SP100 nuclear body protein)
- BTG1 (BTG anti-proliferation factor 1)
- AHNAK (AHNAK nucleoprotein)
- IL1B (interleukin 1 beta)
- PHLDA1 (pleckstrin homology like domain family A member 1)
- GLIS3 (GLIS family zinc finger 3)
- LDHA (lactate dehydrogenase A)
- HSP90AA1 (heat shock protein 90 alpha family class A member 1)
- PARP14 (poly(ADP-ribose) polymerase family member 14)
- ARL4C (ARF like GTPase 4C)
- EFNA5 (ephrin A5)
- EFCAB13 (EF-hand calcium binding domain 13)
- BMPR2 (bone morphogenetic protein receptor type 2)
- PTGS2 (prostaglandin-endoperoxide synthase 2)
- IFI44L (interferon induced protein 44 like)
- CD55 (CD55 molecule (Cromer blood group))
- RPL31 (ribosomal protein L31)
- TMTC1 (transmembrane O-mannosyltransferase targeting cadherins 1)
- PRH1 (proline rich protein HaeIII subfamily 1)
- DIAPH2 (diaphanous related formin 2)
- LHFPL2 (LHFPL tetraspan subfamily member 2)
- RASAL2 (RAS protein activator like 2)
- ANXA10 (annexin A10)
- PKM (pyruvate kinase M1/2)
- SRGAP1 (SLIT-ROBO Rho GTPase activating protein 1)
- VCL (vinculin)
- HMGA1 (high mobility group AT-hook 1)
- ZSWIM6 (zinc finger SWIM-type containing 6)
- NLK (nemo like kinase)
- RPS24 (ribosomal protein S24)
- SYT1 (synaptotagmin 1)
- PLOD2 (procollagen-lysine,2-oxoglutarate 5-dioxygenase 2)
- NUMB (NUMB endocytic adaptor protein)
- NTN4 (netrin 4)
- ERRFI1 (ERBB receptor feedback inhibitor 1)
- FBXO11 (F-box protein 11)
- GALNT18 (polypeptide N-acetylgalactosaminyltransferase 18)
- HM13 (histocompatibility minor 13)
- EIF2AK2 (eukaryotic translation initiation factor 2 alpha kinase 2)
